# LJP006 PC3 24H-KIN001-043-1.11

Organism: Homo sapiens
Source: Enrichr library LINCS L1000 Chem Pert
Set type: genes differentially expressed after treatment with a drug or compound
Resource: https://clue.io/

Up-regulated or higher (28):
ADD3, ARG2, ARL4C, BMP4, BST2, CCDC92, DACH1, DDIT4, EREG, KIF20A, NQO2, NUPR1, OSBPL8, PHGDH, PHLDA1, PLK2, PLXNB2, PPP1R3C, PSMB8, PYCARD, REG3A, RFNG, RHOBTB3, RPS4Y1, SOX4,
TIPARP, TMEM158, UBA7

Down-regulated or lower (60):
A2M, ADRB2, APOD, AQP1, ATP11B, ATP1B3, C3, CAV1, CAVIN1, CCL21, CCN1, CCN2, CD24, CHIC2, CP, CSTA, CX3CR1, CYP4B1, EFEMP1, FAM107A, FCGBP, G0S2, GEM, GPM6B, HBB,
HEY1, IGFBP3, IGFBP5, IGHD, IGL, INAVA, ITIH5, JAM3, JCHAIN, KRT14, KRT17, KRT5, KRT6A, KRT6B, LTF, MFAP5, NEDD9, ODC1, PI3, PIP, PTGDS, RGCC, SCGB1A1, SELENOP, SERPINA3,
SERPINF1, SIK1, SPARCL1, TFAP2B, TGFBR2, TSPAN13, UCHL1, UCP2, UPK1B, VTCN1
